# CPC006 SW948 6H-lonidamine-177.6

Organism: Homo sapiens
Source: Enrichr library LINCS L1000 Chem Pert
Set type: genes differentially expressed after treatment with a drug or compound
Resource: https://clue.io/

Up-regulated or higher (48):
- FBXO9 (F-box protein 9)
- RNASEH2A (ribonuclease H2 subunit A)
- C2CD5 (C2 calcium dependent domain containing 5)
- GAR1 (GAR1 ribonucleoprotein)
- LOX (lysyl oxidase)
- ARHGAP28 (Rho GTPase activating protein 28)
- HTR5A (5-hydroxytryptamine receptor 5A)
- FLNA (filamin A)
- CACNA1I (calcium voltage-gated channel subunit alpha1 I)
- DTX3 (deltex E3 ubiquitin ligase 3)
- RBCK1 (RANBP2-type and C3HC4-type zinc finger containing 1)
- P2RY13 (purinergic receptor P2Y13)
- CACYBP (calcyclin binding protein)
- COLGALT2 (collagen beta(1-O)galactosyltransferase 2)
- MYO10 (myosin X)
- CARMIL1 (capping protein regulator and myosin 1 linker 1)
- GPD2 (glycerol-3-phosphate dehydrogenase 2)
- THAP1 (THAP domain containing 1)
- CTAG2 (cancer/testis antigen 2)
- IMPG1 (interphotoreceptor matrix proteoglycan 1)
- CEP72 (centrosomal protein 72)
- DLEC1 (DLEC1 cilia and flagella associated protein)
- BNIP3 (BCL2 interacting protein 3)
- ASRGL1 (asparaginase and isoaspartyl peptidase 1)
- ADH5 (alcohol dehydrogenase 5 (class III), chi polypeptide)
- KRT23 (keratin 23)
- P2RY2 (purinergic receptor P2Y2)
- APOE (apolipoprotein E)
- AP1M2 (adaptor related protein complex 1 subunit mu 2)
- MOG (myelin oligodendrocyte glycoprotein)
- CDKN2D (cyclin dependent kinase inhibitor 2D)
- PSMB10 (proteasome 20S subunit beta 10)
- MLLT10 (MLLT10 histone lysine methyltransferase DOT1L cofactor)
- ASMT (acetylserotonin O-methyltransferase)
- GINS2 (GINS complex subunit 2)
- JUN (Jun proto-oncogene, AP-1 transcription factor subunit)
- ADRB3 (adrenoceptor beta 3)
- DBH (dopamine beta-hydroxylase)
- IL17RC (interleukin 17 receptor C)
- CNKSR1 (connector enhancer of kinase suppressor of Ras 1)
- P2RY14 (purinergic receptor P2Y14)
- IDH3A (isocitrate dehydrogenase (NAD(+)) 3 catalytic subunit alpha)
- CBLL1 (Cbl proto-oncogene like 1)
- CENPS (centromere protein S)
- SNCA (synuclein alpha)
- TRIM13 (tripartite motif containing 13)
- ADCY9 (adenylate cyclase 9)
- ZKSCAN5 (zinc finger with KRAB and SCAN domains 5)

Down-regulated or lower (19):
DYNC1LI1 ANGPT2 BZW1 ERBB3 PRR15L EEF1D SMG7-AS1 ABHD6 EPHX2 ARFRP1 TMCO1 ZSCAN5A XBP1 POP4 AGGF1 CHST3 RPL39L AP3S2 IGHM
